Organism: Homo sapiens
Source: Harmonizome dataset LINCS L1000 CMAP Chemical Perturbation Consensus Signatures
Set type: small molecule perturbation
Association: gene-small molecule associations by differential expression of gene following small molecule perturbation
Measurement: gene expression by L1000 assay

Increased expression (2):
IFNAR1, NAA16

Decreased expression (10):
RBM34 UBQLN2 ACVR2B-AS1 SSX7 ZNF835 MYOZ3 ALK NR6A1 NOX1 FCAR

Gene list: ioversol
